Organism: Homo sapiens
Source: Harmonizome dataset LINCS L1000 CMAP Signatures of Differentially Expressed Genes for Small Molecules
Set type: small molecule perturbation
Association: gene-small molecule associations by differential expression of gene following small molecule perturbation
Measurement: gene expression by L1000 assay

Increased expression (48):
- SOX17 (SRY-box transcription factor 17)
- 1060P11.3
- KCNMA1 (potassium calcium-activated channel subfamily M alpha 1)
- RAB11FIP1 (RAB11 family interacting protein 1)
- EIF1AY (eukaryotic translation initiation factor 1A Y-linked)
- SNAP25 (synaptosome associated protein 25)
- ZSCAN18 (zinc finger and SCAN domain containing 18)
- DUSP1 (dual specificity phosphatase 1)
- NPTX1 (neuronal pentraxin 1)
- HOXB2 (homeobox B2)
- NAV3 (neuron navigator 3)
- DEPTOR (DEP domain containing MTOR interacting protein)
- GAS1 (growth arrest specific 1)
- VCAM1 (vascular cell adhesion molecule 1)
- LAMC1 (laminin subunit gamma 1)
- MUC16 (mucin 16, cell surface associated)
- PVALB (parvalbumin)
- NEFH (neurofilament heavy chain)
- TM4SF1 (transmembrane 4 L six family member 1)
- LRRC17 (leucine rich repeat containing 17)
- FLRT2 (fibronectin leucine rich transmembrane protein 2)
- NDRG1 (N-myc downstream regulated 1)
- DDX3Y (DEAD-box helicase 3 Y-linked)
- H2BC12 (H2B clustered histone 12)
- EYA2 (EYA transcriptional coactivator and phosphatase 2)
- GZMK (granzyme K)
- CYP1B1 (cytochrome P450 family 1 subfamily B member 1)
- TFPI2 (tissue factor pathway inhibitor 2)
- FAM171A1 (family with sequence similarity 171 member A1)
- FSD1 (fibronectin type III and SPRY domain containing 1)
- DSP (desmoplakin)
- KDM5D (lysine demethylase 5D)
- TRAT1 (T cell receptor associated transmembrane adaptor 1)
- SFRP1 (secreted frizzled related protein 1)
- SDC4 (syndecan 4)
- MEIS1 (Meis homeobox 1)
- NID2 (nidogen 2)
- DPP4 (dipeptidyl peptidase 4)
- CSGALNACT1 (chondroitin sulfate N-acetylgalactosaminyltransferase 1)
- ITM2A (integral membrane protein 2A)
- SCGB2A1 (secretoglobin family 2A member 1)
- TNFRSF10B (TNF receptor superfamily member 10b)
- FAS (Fas cell surface death receptor)
- HERC5 (HECT and RLD domain containing E3 ubiquitin protein ligase 5)
- SPON1 (spondin 1)
- TIAM1 (TIAM Rac1 associated GEF 1)
- ESR1 (estrogen receptor 1)
- WFDC2 (WAP four-disulfide core domain 2)

Decreased expression (25):
CEACAM6, CYP3A5, FERMT1, MALL, ABAT, KRT6B, SLC12A2, CEACAM5, MGP, PAPSS2, SLC25A16, KRT20, CRABP2, TCF7L2, ACTR2, TBX2, LPL, SDC1, NT5DC2, SERPINB5, CAST, DKK1, IGFBP5, NES, SOX9

Set: BRD-K93747373_HG-5-113-01_PC3_24_h_1.11_um
